CPC003 HA1E 24H-sulconazole nitrate-10.0
Homo sapiens, Enrichr library LINCS L1000 Chem Pert

Set type: genes differentially expressed after treatment with a drug or compound
Resource: https://clue.io/

Up-regulated or higher (46):
ADH5, AGL, APEH, APOE, ASRGL1, ATP6V0A2, BEX4, C2CD5, CACNA1I, CDH3, CEP97, CHAC1, COPS2, CPA4, CPD, CRYGB, DDX31, DRD2, DTNA, DYNC2LI1, EP300, FUBP1, FUT1, HAVCR1, IGSF3,
IMPG1, ITFG2, JUN, KRT4, LONP2, MAPRE3, MLEC, NUBP2, PLCE1, POLR1HASP, PTK2B, SLC27A3, SNCA, TALDO1, TANC2, TBC1D1, WASHC3, ZNF839, ZNF84, ZNRF4, ZP2

Down-regulated or lower (62):
- STK38 (serine/threonine kinase 38)
- DHRS2 (dehydrogenase/reductase 2)
- CALM1 (calmodulin 1)
- NOTCH1 (notch receptor 1)
- CDC14B (cell division cycle 14B)
- CBFA2T2 (CBFA2/RUNX1 partner transcriptional co-repressor 2)
- APOC4 (apolipoprotein C4)
- ACSBG1 (acyl-CoA synthetase bubblegum family member 1)
- XBP1 (X-box binding protein 1)
- DSG2 (desmoglein 2)
- ATF7IP (activating transcription factor 7 interacting protein)
- CYLD (CYLD lysine 63 deubiquitinase)
- ATP5MG (ATP synthase membrane subunit g)
- IKBKE (inhibitor of nuclear factor kappa B kinase subunit epsilon)
- CDKN2D (cyclin dependent kinase inhibitor 2D)
- ATF4 (activating transcription factor 4)
- GGA2 (golgi associated, gamma adaptin ear containing, ARF binding protein 2)
- CYP1A1 (cytochrome P450 family 1 subfamily A member 1)
- CACNB1 (calcium voltage-gated channel auxiliary subunit beta 1)
- APLNR (apelin receptor)
- DDX18 (DEAD-box helicase 18)
- P4HA2 (prolyl 4-hydroxylase subunit alpha 2)
- CHAT (choline O-acetyltransferase)
- NFKBIE (NFKB inhibitor epsilon)
- CCR1 (C-C motif chemokine receptor 1)
- PPID (peptidylprolyl isomerase D)
- BATF (basic leucine zipper ATF-like transcription factor)
- HBB (hemoglobin subunit beta)
- ASAP3 (ArfGAP with SH3 domain, ankyrin repeat and PH domain 3)
- SLCO5A1 (solute carrier organic anion transporter family member 5A1)
- CLPX (caseinolytic mitochondrial matrix peptidase chaperone subunit X)
- ARHGAP33 (Rho GTPase activating protein 33)
- RAB27A (RAB27A, member RAS oncogene family)
- C6orf62 (chromosome 6 open reading frame 62)
- IDH1 (isocitrate dehydrogenase (NADP(+)) 1)
- ARRB2 (arrestin beta 2)
- ALDOB (aldolase, fructose-bisphosphate B)
- ARHGDIA (Rho GDP dissociation inhibitor alpha)
- ARID5B (AT-rich interaction domain 5B)
- ADCK2 (aarF domain containing kinase 2)
- COPZ2 (coat protein complex I subunit zeta 2)
- DRAM1 (DNA damage regulated autophagy modulator 1)
- KRT31 (keratin 31)
- OLFML2B (olfactomedin like 2B)
- FAM114A2 (family with sequence similarity 114 member A2)
- NAXD (NAD(P)HX dehydratase)
- BRCA2 (BRCA2 DNA repair associated)
- CA12 (carbonic anhydrase 12)
- ATP6V0E1 (ATPase H+ transporting V0 subunit e1)
- HCG4 (HLA complex group 4)
- ATP2B1 (ATPase plasma membrane Ca2+ transporting 1)
- ASGR2 (asialoglycoprotein receptor 2)
- ATRX (ATRX chromatin remodeler)
- ABLIM1 (actin binding LIM protein 1)
- ITGB4 (integrin subunit beta 4)
- NET1 (neuroepithelial cell transforming 1)
- RMC1 (regulator of MON1-CCZ1)
- ARPC4 (actin related protein 2/3 complex subunit 4)
- IKBKB (inhibitor of nuclear factor kappa B kinase subunit beta)
- HBS1L (HBS1 like translational GTPase)
- ACKR4 (atypical chemokine receptor 4)
- CLCN7 (Cl-/H+ antiporter 7)
